# MAN2A2

Organism: Homo sapiens
Source: CM4AI KOLF21J CRISPRi Gene Perturbation Atlas, Harmonizome

Up-regulated genes (237):
ABCA3, ABHD16B, ACOT12, ACOX2, ACVRL1, ADAMTSL3, ADAT3, ADCY4, ADGB, ALOX15B, AMBP, ANXA13, APOC4, ARGFX, ARHGEF6, ASDURF, ATP5F1B, ATP6V1G2, AWAT2, B3GLCT, B3GNT8, BPIFB1, BPIFC, BTBD16, BTNL3,
C19orf38, C7orf57, C8orf89, C9orf43, CASQ1, CATSPERH, CAVIN1, CBLC, CCDC154, CCDC27, CCNO, CD160, CD27, CDKL3, CERKL, CFHR3, CHRM4, CIMIP7, COL20A1, COMMD2, CORT, CPED1, CSF2RA, CTRB1, CTSF,
DBH, DEFB106B, DEFB131A, DELE1, DEPDC1, DHRS2, DIRAS3, DPH2, DRD3, DSTYK, DUS2, DUSP29, EDN3, ELAVL4, ELOA2, EMX2, ERVW-1, FANCB, FBXL2, FBXO31, FCAR, FDX2, FGD2, FGG, FITM1,
FMN1, FMOD, FOXG1, FRK, FRY, FUT1, GCKR, GFAP, GH2, GOLGA8R, GP1BB, GPR50, GPR52, GRAP2, GSG1L2, GUCY1A1, H2BC1, HBE1, HBM, HBZ, HCRTR2, HIGD2B, IFI44L, IL12RB1, IL4,
IL5, JAML, JPH4, KCNC2, KHDC3L, KLF1, KLK11, KLK9, LAIR1, LAMA5, LAMP5, LGALS2, LITAFD, LRRC15, LRRC9, LTF, LY6G6C, MAB21L2, MAMDC4, MBOAT4, MED13L, MEOX1, MIOX, MIP, MS4A8,
MT3, MTNR1B, MYEOV, MYO1E, MYOC, NDUFS4, NIM1K, NKPD1, NME6, NPIPB8, NPY2R, NR2C2AP, NR6A1, NTSR2, OIT3, OLIG2, OR10G4, OR12D2, OR2A25, OR56A3, OR6J1, PABPC1L2B, PAGE4, PDIA4, PGA3,
PIGR, PIGU, PLAG1, PLCB4, PNCK, PNLIPRP3, PNPLA1, POLR2L, POTEJ, PPDPFL, PRODH2, PRR29, PRRG3, PSKH2, PTPRC, PVRIG, PWP2, R3HDM4, RABL2A, RALGAPA1, RASGEF1A, RDH8, RGS3, RGS4, RNASE7,
RRAD, RSPH4A, RUNX1T1, RXRG, SCRT2, SERPINA11, SHBG, SHCBP1L, SIGLEC6, SIRPG, SIX2, SKOR2, SLC25A31, SLC25A34, SLC2A7, SLC6A2, SLX1A, SMLR1, SPATA22, SPDYE2B, SPEGNB, SSTR3, STAMBPL1, SUN3, SUPT6H,
SUV39H1, SV2C, SYDE1, SYT4, TAF1, TBC1D22A, TBX20, TENT5D, THAP10, TINAG, TM4SF20, TMEM100, TMPRSS13, TNFRSF14, TNPO2, TPBGL, TRIM13, TRIM55, TRPC5OS, TRPV5, TSPYL1, TYR, TYRP1, UBE2NL, UBE2U,
UCP3, VEPH1, VMA21, VSIR, VSX2, WFDC11, ZC2HC1B, ZNF592, ZNF598, ZNF75A, ZNF835, ZSWIM9
